Organism: Mus musculus
Source: Enrichr library RNAseq Automatic GEO Signatures Mouse
Set type: genes differentially expressed between conditions of a GEO RNA-seq study

Up-regulated or higher (250):
Catsperg1, Zfp169, Gm14735, Itgb2, Steap2, Zfp738, Zfp790, Atg12, H2ac19, Gins3, Zfp418, Etl4, Casp4, Dda1, Gm43582, Trmt13, Ranbp6, Adamts10, Zfp770, Psmd10, Thap2, Pex10, Mars2, GM9864, Acox3,
Lancl2, Kbtbd7, Rnf41, Zfp180, Parp11, Mtrr, Ro60, Tmem39a, Atg101, Nxt1, Pwp2, Ndufaf1, Tmco6, Dennd11, 3110040N11Rik, Gpbp1l1, Hspa1l, Zfp329, Sacs, Kctd16, Gga3, Cops7b, Rsl1, GM42641, Adat3,
Cybb, Lime1, Pigv, Zfp882, Tigit, Crnkl1, Gm45140, Zfp493, Prkag2, Tmem69, Zfp862-ps, Zfp397, Coq5, Cstf2, Socs5, Nr1h2, Cdo1, Polh, Cldn34c1, RP24-77E13.4, Med20, Dnai7, Rps12-ps3, Ippk, Ak2,
Zfp712, Kcnj2, Fbxo46, Nol9, Plekho2, Fcgr2b, Pot1a, Nup43, Plgrkt, Gtpbp3, Flrt3, Slc17a2, Bdnf, B9d1, Tmbim1, Actb-ps1, Gm14296, Sdhaf4, Zbtb21, Pias4, Gstp2, Eif4e2, Gm2011, Vcpip1, Hilpda,
Zfp607b, Iws1, Gm26587, Zfp874a, Cdc40, Ctsk, Tmem143, Ccnf, Rcc1, Lyz1, Lamtor3, Ovca2, G2e3, Bbs10, Zfp260, Ffar1, Mybl2, Il1rl1, Lemd1, Glmp, Gapdh-ps16, Gm28042, Commd7, Tmem205, Sdr42e1,
Dcp2, Cd74, Zscan20, Zfp84, Mbd4, Zfp846, Bcl6, Prelp, Gm9522, Neurod1, Htr2a, Nat14, Pth1r, Swt1, Slitrk6, Zfp758, Golgb1, Zfp119a, Nscme3l, Jag1, Zfp1006, Gm17205, Yeats2, Gm4631, Phf8,
Tmem200c, GM21897, Nabp1, Vrk2, Pdgfd, C330018D20Rik, Senp8, Pdia5, Ccnb2-ps, Fbxl2, Timm22, Nr2c2ap, Pigh, Ppwd1, Zfp874b, B3gnt2, Mfap3, Zfp866, Psenen-ps, Adat1, E2f6, Pigc, Avl9, Acad10, Kcna5,
Zfp871, Mettl6, Zfp780b, 1700030J22Rik, Cc2d2a, Kctd21, Casp2, Zfp65, Zfp420, Mab21l1, Gtf2h4, Nat8f1, Rbm12b1, Fbxo4, Zfp638, Dync2h1, Dcaf12, Gm14288, Idi1, Zfp111, Prmt5, Faap24, Bola2, Naa10, Plekhm1,
Tgs1, Gpat2, 2610021A01Rik, Synj2bp, B230219D22Rik, Gstk1, Rbm12b2, Slc52a2, Lrrc63, Ift22, Ap3m1, Slc35e2, Larp7, Kcnv2, Rdh11, AU022252, Mcidas, Rp1, Bdp1, Gm12258, Mtf1, Slc25a35, Mitd1, Cd46, Uba6,
Zfp661, Cfap157, Pcdh1, Med11, Gpatch11, Nopchap1, Azin2, Rabif, Zfp60, Otulinl, GM10040, Gm14391, Rgs2, Zbtb9, Tspan18, Acp6, Cd320, Rbm15, Hsd11b2, Pnpla3, Pcsk7, Prpf4b, Gm3055, Banf1, Fhod1

Down-regulated or lower (250):
Crtc3, Mcc, Uvrag, Ciart, Gm7972, Mapkapk2, Fam107b, U2af1, Irgq, Gm28661, Klf10, Usp2, Spsb3, Ppp2r2d, Srrm4, Kansl2-ps, Cdyl, Jun, Memo1, Ccn1, Ndrg1, Mt1, Ypel2, Eme2, Grhl1,
A130010J15Rik, Frmd4b, Rps2-ps10, Rbfa, Snx18, Scara3, Vcf1, Siah2, Garem1, Slc30a1, Clns1a, Sntg2, Tmem239, Slc16a8, Arrdc3, Lingo3, Srsf4, Col5a1, Maip1, Rps15a, Xcr1, Hba-ps4, Art2b, Ankrd53, Hsdl1,
Pakap, Pramel12, Klf9, Tjp2, Cyth1, Ifit3, Col8a2, Tomm20, Arih2, Dym, Adgrf3, Rhot1, Ttc7b, Asb14, Utp3, Mesd, Gng14, Dusp8, Zc3h13, Mapk6, Hdgfl2, Usp6nl, Per1, Plekha2, Zfp768,
Aldh3a1, Prmt6, Bltp3a, Tab1, Ccnq, Pabpc4, Asb8, Kcnk12, A930003A15Rik, Mc3r, Lonrf1, Dynlt1-ps1, Tent4a, Phf21a, Mrps18b, Hic2, Atf4, Krt12, Nt5c2, Cpt1a, Yaf2, Slc10a4-ps, Sult1c1, Col1a1, Champ1,
Krt6a, Zbed3, Wnt16, Samd7, H3f3b, Eif1, Nptxr, Psmd6, Asxl1, Nsmce4a, Jund, Nr6a1, Setbp1, Tada2b, Ddx24, Slx4ip, Siah1a, Stom, Kdm1a, Dhx38, Trip6, Krt80, Ppp1r15b, Bicdl1, Serpinh1,
AI606181, Cdkn1a, Pigr, Slc26a2, Ache, Sesn1, Dapk1, Mid1ip1, Hnrnpdl, Kpna3, Mertk, Ubtd1, Tagln, Dcaf5, LHFP, Ppan, Irak1bp1, Ssh2, Rusc2, Bcar1, H2ac18, Zscan25, Rnf139, Smndc1, Etv6,
Gadd45b, Zfp787, Ski, Gm12693, Jarid2, Tent5b, Whamm, Krt15, Zfp775, Tnfsfm13, Hps3, Mllt3, Mapkapk5, Arl15, Krt5, Clpx, Plekhm3, Pip4k2c, Zcrb1, Fnip2, Gm28437, Ccdc71, Phxr4, Trf, Alkbh1,
Topors, Phf2, Cdan1, Gm15542, Prkab1, Calml3, Elf3, Chic2, Mt2, Fhip2a, Rara, Spryd7, Bcl2l10, Stat3, Cdt1, RP24-445L16.4, B4galt1, Spred3, Zfp507, Htra1, Rcan1, Trib3, Map3k11, Zfp521, Snx29,
Dlg1, Mtmr3, Ncoa1, Emp1, Crybb2, Dgke, Clcn2, Bmal1, H2-T22, Zbtb22, Cpa2, Il18bp, Itgb1, Zbtb2, Xkr6, Lsm7, Rhob, Gm3500, Mcl1, Arih1, Itprid2, Adra1b, Fzd4, Rab43, Ptp4a1,
Ticam1, Zfp143, Herpud1, Dync1li1, Kctd6, Rpl14-ps1, H1f8, St3gal1, Col11a2, Brd2, P3h3, Cpxm1, Wbp11, Adamts1, Gps2, Bgn, Uspl1, Atrip, Mrps30, Atf3, Gja8, Aatf, Oas1c, Gab2, Usp30

Gene set: Wild Type Myrf Retina GSE157806 1
Study: GSE157806
